# CNQX

Organism: Homo sapiens
Source: Enrichr library LINCS L1000 Chem Pert Consensus Sigs
Set type: genes differentially expressed after treatment with a drug or compound
Resource: https://maayanlab.cloud/sigcom-lincs/#/Download

Up-regulated or higher (249):
ABCC4 ACAT2 ACKR1 ADD3 ADI1 AKAP12 ALDH1A1 ANKRD6 ANXA1 ARG2 ARHGEF3 ASAP1 ASCL1 BAG3 BASP1 BCAT1 BEX1 BTN3A1 BTN3A2 BTN3A3 C1R C1S C3 CACNA1A CALM3
CAND1 CARMIL1 CCL19 CCNA2 CCNF CD200 CD27 CD40 CD52 CDC7 CDH2 CDKN2C CFD CFI CHI3L1 CHMP4A CHRDL1 CITED1 CNR1 COBL COL14A1 CPVL CRISPLD2 CSGALNACT1 CSTA
CTNNAL1 CYP1B1 CYP51A1 DAXX DDHD2 DLD DNAJC12 DRC9 DUOX2 DYNC1I1 EFCAB11 EIF1AX EPCAM ERBB3 ETV1 EXOSC4 F2R FABP7 FAIM FERMT1 FGFR3 FHL1 FKBP11 FOXF2 GAD1
GAL GALNT12 GALNT6 GAP43 GBP2 GLDC GNAI1 GNG11 GNPTAB GOLGA8A GRAMD1B GREB1 GTPBP8 GZMK HCCS HLA-DOB HLA-F HMGA1 HMGN4 HOMER1 HSPA8 ID4 IFT25 IGFBP6 IKBKE
IL1R2 IL6ST ISG20 ITGA6 ITK ITPR1 KCNJ16 KCTD12 KIF14 KIF18B KIF5C KRT13 KRT15 KRT19 LAMA2 LAMB1 LCK LEPR LMO2 LMO4 LRP4 LUM LXN LY75 MAGEA3
MAGEA6 MAL MAN1C1 MAOB MAPK13 MARCKS MBOAT7 MDK MEF2C MID1 MMP12 MREG MSH2 MSMB MTF2 NDC80 NELL2 NKX3-1 NMI NPEPL1 NPTX1 NPTX2 NR2F1 NRN1 NUDT4
NUP37 OGN PASK PCNA PCSK1 PDE4B PDE8B PDZK1IP1 PEX11A PGD PI3 PIR PITPNC1 PITX2 PKIA PLCB1 PLGRKT PRDX4 PRIM1 PRKAR2B PRKCA PRKCH PRKD3 PSCA PSMB8
PSMB9 PTGIS PTGS2 PTK2 PTPRK PTTG1 PURA RAB11A RAB13 RAD23B RARRES1 RASGRP1 RCN1 RDH11 RELN RFC2 RHCG RNF128 ROBO1 RPA2 RRM2 RWDD2A S100A10 S100A7 S100A8
SCN3A SEL1L3 SELE SELL SERPINB3 SERPINB4 SERPINB5 SERPINB6 SERPINB9 SERPINE2 SLC2A5 SLC35G2 SMAD1 SMARCA1 SMC1A SMS SNCA SORD SORL1 SPA17 SPINK1 SPINK2 SPRR3 STC1 TACSTD2
TARP TCEAL9 TCN1 TENT5A TFF1 TFPI2 THYN1 TM4SF1 TMEM164 TMX4 TNFAIP3 TNIK TPK1 TSPAN8 TSPYL5 TTK TUBB UBE2C UBR7 UCHL1 USP9X WWOX YWHAB ZFPM2

Down-regulated or lower (244):
PHLDA1 ZFP36L1 NAPA RNASE1 NPIPA1 PLEC KMT2B TGFBI EVI2A DYSF NEBL CRIP2 HSPB8 KLHDC3 MT1E GPR37 PCK2 NREP KRT8 TNNT1 WSB1 CTSZ CLDN3 RCBTB2 EREG
CD44 ID3 HLA-DQA1 C1QA INHBB NFAT5 TIMP3 WNT5B STAB1 S100P CP FGL1 EFHD1 KDELR1 GOLGA4 GHR CLIP2 CLIC5 PLXNB2 RPS4Y1 CXCL2 IMPA2 SSBP2 PPP1R13B TLK2
NCOA3 CNPY3 MAPK6 MMP13 CRYAB SLC29A1 GUCY1A1 OXA1L POLR2I XYLT1 IFITM2 MB LRRC8D RND3 LAPTM5 FUT1 CYP2J2 SFTPB ANKRD11 TDO2 IGFBP3 WASHC4 RAPGEF5 SNAI2 CST1
ACTN4 RRAGD GNA15 PIGR STAP2 PMP22 EPYC ABCC3 C1QB PMM2 EIF1AY WT1 MSRB2 ANXA3 PTTG1IP PACS2 ENPP1 MAP3K8 PLVAP ETS2 SCAMP2 CD55 PRPF3 RTN2 ASGR2
REEP1 CD19 NFATC3 LDOC1 SREBF1 CEACAM6 CYBB EPHX1 ATP6V0D1 S100A11 SH3BP4 RAPGEF2 IDS SLC39A8 SLC47A1 MYH9 GREM1 LAMP5 COL18A1 RGS16 AMOTL2 COXFA4L2 ATP8B1 P4HA1 VTCN1
SPP1 CASP7 YIPF3 ACAA2 EGR1 TACC1 VEGFA EPS8L2 HOXB6 PCSK6 SHC1 ADGRF5 KDR COL2A1 MCOLN1 HBB THY1 PFKL NOTCH3 TAGLN KRT23 ADH1C ANKRD27 KRT81 CD74
CD14 GPR183 SCGB2A1 SFTPA2 REC8 TPP1 AKR1C2 NUPR1 DAAM2 APLP1 A2M FN1 CCN1 NVL ANGPTL2 IFITM1 GPNMB PCK1 CEACAM1 SNX7 HOXB2 CCN2 IKZF1 NOTCH1 ITGA4
CFTR CSF1R PON1 VSIG4 BGN CRABP1 AKR1C1 CXCL3 ENPP2 SUPV3L1 LAMP2 THBS1 UGDH MAN2A1 ABCA1 NR1H2 TRIP6 SLC2A10 ASPN TES AQP8 FGF13 DNASE1L3 OLFML2A AGRN
SELENBP1 SCGB1D2 IFRD2 CTSV STK26 AOPEP CPS1 PAPSS2 COL3A1 KDM5D SCGB2A2 PON3 GRB7 MYLK CITED2 MMP1 MS4A12 GABRP PSMB5 INHBA NRP1 CUEDC1 MAB21L2 LRRC15 APH1A
IGLL1 NNMT IFI6 TSPAN4 ABCA2 HOMER3 CDC42BPA RGCC CD209 ABCG1 RELB AMIGO2 TLE4 NPIPB3 OPN3 CDK18 DDX21 EFNA1 POSTN
